Organism: Homo sapiens
Source: Enrichr library LINCS L1000 Chem Pert
Set type: genes differentially expressed after treatment with a drug or compound
Resource: https://clue.io/

Up-regulated or higher (84):
- AAK1 (AP2 associated kinase 1)
- ABHD2 (abhydrolase domain containing 2, acylglycerol lipase)
- ABI2 (abl interactor 2)
- ACO2 (aconitase 2)
- ADAP1 (ArfGAP with dual PH domains 1)
- ADCYAP1 (adenylate cyclase activating polypeptide 1)
- ADH5 (alcohol dehydrogenase 5 (class III), chi polypeptide)
- ADRA1A (adrenoceptor alpha 1A)
- ADRA2A (adrenoceptor alpha 2A)
- AGA (aspartylglucosaminidase)
- AK2 (adenylate kinase 2)
- ALDOB (aldolase, fructose-bisphosphate B)
- AMZ2 (archaelysin family metallopeptidase 2)
- ANP32A (acidic nuclear phosphoprotein 32 family member A)
- APEH (acylaminoacyl-peptide hydrolase)
- APOBEC3A (apolipoprotein B mRNA editing enzyme catalytic subunit 3A)
- ARFGAP2 (ARF GTPase activating protein 2)
- ARFIP1 (ARF interacting protein 1)
- ARID5B (AT-rich interaction domain 5B)
- ASB4 (ankyrin repeat and SOCS box containing 4)
- ATP2B4 (ATPase plasma membrane Ca2+ transporting 4)
- ATP5PF (ATP synthase peripheral stalk subunit F6)
- ATP6V0E1 (ATPase H+ transporting V0 subunit e1)
- ATP6V1E1 (ATPase H+ transporting V1 subunit E1)
- ATP6V1F (ATPase H+ transporting V1 subunit F)
- ATXN7L1 (ataxin 7 like 1)
- AURKA (aurora kinase A)
- BTBD2 (BTB domain containing 2)
- BUB1 (BUB1 mitotic checkpoint serine/threonine kinase)
- C11orf71 (chromosome 11 open reading frame 71)
- C5 (complement C5)
- CASP6 (caspase 6)
- CCDC144A (coiled-coil domain containing 144A)
- CCKBR (cholecystokinin B receptor)
- CCNB2 (cyclin B2)
- CD40 (CD40 molecule)
- CHCHD7 (coiled-coil-helix-coiled-coil-helix domain containing 7)
- CHD9 (chromodomain helicase DNA binding protein 9)
- CLN5 (CLN5 lysosomal BMP synthase)
- COL19A1 (collagen type XIX alpha 1 chain)
- CTBP2 (C-terminal binding protein 2)
- CXCR6 (C-X-C motif chemokine receptor 6)
- CYP1A2 (cytochrome P450 family 1 subfamily A member 2)
- CYTH1 (cytohesin 1)
- DCAF6 (DDB1 and CUL4 associated factor 6)
- DCTN5 (dynactin subunit 5)
- DHRS12 (dehydrogenase/reductase 12)
- DNTTIP2 (deoxynucleotidyltransferase terminal interacting protein 2)
- DPM2 (dolichyl-phosphate mannosyltransferase subunit 2, regulatory)
- DPY19L4 (dpy-19 like 4)
- DUSP7 (dual specificity phosphatase 7)
- EPHB2 (EPH receptor B2)
- EPS15 (epidermal growth factor receptor pathway substrate 15)
- ERG28 (ergosterol biosynthesis 28 homolog)
- FOXF1 (forkhead box F1)
- GNAI3 (G protein subunit alpha i3)
- GNL3L (G protein nucleolar 3 like)
- GOLGA1 (golgin A1)
- GPR88 (G protein-coupled receptor 88)
- HEMK1 (HemK methyltransferase 1, mitochondrial release factors N(5)-glutamine)
- HNRNPH2 (heterogeneous nuclear ribonucleoprotein H2)
- HPCAL1 (hippocalcin like 1)
- HRH3 (histamine receptor H3)
- IFNA2 (interferon alpha 2)
- IL16 (interleukin 16)
- KLF3-AS1 (KLF3 antisense RNA 1)
- LCN2 (lipocalin 2)
- LGI1 (leucine rich glioma inactivated 1)
- LOC100499177
- MARCKS (myristoylated alanine rich protein kinase C substrate)
- MAU2 (MAU2 sister chromatid cohesion factor)
- MBNL1 (muscleblind like splicing regulator 1)
- NTRK2 (neurotrophic receptor tyrosine kinase 2)
- OTOF (otoferlin)
- PAGR1 (PAXIP1 associated glutamate rich protein 1)
- PLS1 (plastin 1)
- PRCP (prolylcarboxypeptidase)
- RETREG2 (reticulophagy regulator family member 2)
- SORBS3 (sorbin and SH3 domain containing 3)
- STX1A (syntaxin 1A)
- TCTA (T cell leukemia translocation altered)
- TIPARP (TCDD inducible poly(ADP-ribose) polymerase)
- TRIM13 (tripartite motif containing 13)
- USP14 (ubiquitin specific peptidase 14)

Down-regulated or lower (120):
ADAM22 ADGRA2 ADGRE3 AGPAT1 AKT1 ALX3 ANK2 ANKRD12 APAF1 API5 ARHGEF18 ASNS ASS1 ATAD2 ATP2A3 ATP5MJ AZGP1 BICD2 BRD3OS BTD CAD CALY CARMIL1 CBLB CCNK
CD24 CD7 CDH18 CDKN2D CILP CMAS COPS7B CYBB DCAKD DDX27 DDX28 DICER1 DKFZP434A062 DLG1 DLX4 DTX2 DYRK1B FAM149B1 FBXO9 FOLH1 GFER GFI1B GJD2 GPD2 GYS1
H2BC8 HAL HDC HMOX1 HSBP1 HUNK HUS1 IGFALS IL22RA1 IL27RA IL6ST IMPDH1 IPO7 IPO9 ITCH KAT8 KCNA6 KCNK5 KHDC4 KIAA0485 KRIT1 LAMB4 LIN7A LINC00339 LSR
MAPKAPK5 MARS1 MFNG MTCL1 NALF2 NEUROD6 NOS2 NPEPL1 NPR2 NR3C1 NR4A2 NR4A3 NRG1 NRP1 NSUN6 NTRK2 PLPBP PLSCR2 PLXNA1 PPIA PPIB PPID PPP1R14B PPWD1 PRAMEF11
PRNP PROS1 PSME2 PTMA RFPL2 RPA1 RPL18 RREB1 SATB1 SH3BP5 SLC29A1 SLC3A2 SYNRG TES TM2D3 TM9SF1 TPD52L2 TRAM2 XPNPEP2 ZKSCAN4

Gene set: CPC015 A549 24H-prednisolone hemisuccinate-10.0
